AA-33-DN24_1uM
Homo sapiens, Harmonizome dataset NIBR DRUG-seq U2OS MoA Box Gene Expression Profiles

Dose=1uM, Olprinone (Novartis, 4593)

Link: https://pubchem.ncbi.nlm.nih.gov/compound/4593
Set type: drug perturbation
Association: gene-drug perturbation associations by differential expression of gene following drug perturbation
Measurement: gene expression by RNA-seq

Increased expression (4):
BLVRB, RNF138, NONO, MYL2

Decreased expression (6):
- COMMD6 (COMM domain containing 6)
- RPL9 (ribosomal protein L9)
- FAM47E-STBD1 (FAM47E-STBD1 readthrough)
- RPL27 (ribosomal protein L27)
- CTR9 (CTR9 component of Paf1/RNA polymerase II complex)
- RPS27A (ribosomal protein S27a)
